CA-26-UY62_0.1uM
Homo sapiens, Harmonizome dataset NIBR DRUG-seq U2OS MoA Box Gene Expression Profiles

Dose=0.1uM, 6-(6-aminopyrimidin-4-yl)oxy-N-[3-(trifluoromethyl)phenyl]naphthalene-1-carboxamide, VEGFR-2 (FLK-1/KDR) Inhibitors targeting KDR (Novartis, 16071548)

Link: https://pubchem.ncbi.nlm.nih.gov/compound/16071548
Set type: drug perturbation
Association: gene-drug perturbation associations by differential expression of gene following drug perturbation
Measurement: gene expression by RNA-seq

Increased expression (5):
- RPS14 (ribosomal protein S14)
- TMEM109 (transmembrane protein 109)
- NDUFA9 (NADH:ubiquinone oxidoreductase subunit A9)
- RPLP2 (ribosomal protein lateral stalk subunit P2)
- VPS28 (VPS28 subunit of ESCRT-I)

Decreased expression (1):
- NABP1 (nucleic acid binding protein 1)
